# RIOK3 knockdown 96h HT29

Organism: Homo sapiens
Source: Enrichr library L1000 Kinase and GPCR Perturbations
Set type: genes differentially expressed after knockdown, knockout, mutation or overexpression of the named gene
Resource: https://clue.io/

Up-regulated or higher (300):
MARK4, ZC3H7B, HRC, SLC26A1, CNGB1, RORB, SLC2A4, KLK14, ZNF3, FGF18, MC1R, PLXNB1, DENND6B, B3GALT1, MYT1, HESX1, ST3GAL5, NFKBIL1, PRY, ARMH3, PCDHA2, HNF4A, SOX1, REPS1, FOXN1,
CCDC40, PTMS, CPLANE2, ZNF274, AMELX, LY6G6E, CPNE6, UBTD1, MAGEB3, TNS4, TMEM94, DIDO1, BTC, HCN2, SLC68A1, RNF208, DYRK1B, IQCE, CTIF, TRAPPC6A, DPYSL4, FLJ42627, RPS20, PPP1R37, CCL24,
SUMO2, AFG2B, GPLD1, AMBRA1, PSPN, GON4L, PDZD7, GCGR, TTC38, FAM174B, TTLL5, LMO1, TSPAN2, MYL6, PITPNM3, CDK13, ATP1B4, OR2F2, ANKMY1, ACHE, CCDC9, PITX3, SNAPC4, RXFP3, ID2B,
FGF21, C5AR2, PIP5K1C, ZBTB7C, FAM224A, S1PR2, NLGN3, NOP14-AS1, SLITRK2, ERP44, NRL, POLL, RPL7, NPFF, LYRM9, NR2F6, PHF21A, KDM4B, ZNF613, CACNA1B, SARDH, DEFB126, TOP3B, RPL3, CALCR,
HOXA6, CHRNA4, HOXD9, SHH, MTMR10, DOP1A, ASMTL-AS1, LOC100130741, USP22, B9D1, PPARA, ERC2-IT1, TNXB, GGPS1, PCNX2, MMP17, ZNF80, USP53, PSG11, DUSP7, LOC284244, VWA7, PRKCG, KLHL35, TIMM44,
AVPR1A, TBC1D13, ZNRF4, TSC1, XCR1, CDH20, ALX3, CCT8L2, LRRC3, UBE2B, SGCA, WDR59, HRH2, CTAGE11P, GPR135, NYX, ZNF408, SLC25A4, LOC100506571, FKBPL, PAPOLG, MAPK8IP3, RBM26, ACBD3, MAU2,
FBXL18, TRBV10-2, OR3A2, LENEP, LTB4R, CLCN7, SRPK3, APBA3, LRIT1, DGKQ, LFNG, ONECUT2, CRY2, CRHR2, ZNF358, KCNAB1, LRAT, BPNT1, PROS1, B3GAT1, JRK, ANKH, HTT, PRDM16, GPX5,
ATF7IP, PRX, BMP8A, PLEKHA6, ARIH2, EPHA1, PEX16, AMOT, MBL1P, DGKI, ZNF16, MAST2, KLRA1P, FBXW2, COQ4, GRTP1, BTBD7, NOS1, MASP2, ZFX, CHRND, RFX1, IVD, FCGR1A, NRDE2,
PIN1P1, KCNB2, KIF25-AS1, BMP6, ZFP64, RGS12, PCDHGA11, CAMSAP1, ZCCHC14, SMG6, RNF123, RNF216, CYP2W1, HTR1A, GTF3C5, FAM106A, CACNA1E, ARSD, CDH9, KIAA1661, MRM1, ARHGEF4, SLC2A11, PIWIL2, ANKS1B,
CCDC70, FETUB, TAF7L, TECTA, THRA, PRRC2B, ADAMTS13, KLHL25, BTN2A3P, REXO4, SPOCK3, LPAL2, C1orf35, RPL37, SPAG11B, RUNX2, HES2, DYNC2I1, CRYBA4, HTR7, AGAP2, INTS15, CACNA1S, DHX34, SLC4A5,
DLGAP2, RFX3, ZNF75D, FBXW4, KNL1, OR7A17, BRF1, SIRT5, APOC4, PRLH, SLC24A1, MAFK, KDM5B, FLJ20712, PPP6R2, GABRA4, WNT1, ZFTRAF1, PDX1, NTN3, TBCA, TAOK2, OR2J2, FRAS1, TEX28,
C10orf95, SLC1A4, TCF3, GNRH1, PKNOX1, WDR55, PPP2R2D, CLBA1, DRD2, RREB1, SURF1, PHF20, TBX1, WDR25, TNN, KCNA4, LMX1B, PSKH1, UBOX5, NEU2, ADRA1A, FSCN2, HRH3, ZNF576, FUT9

Down-regulated or lower (300):
ZMYM6, NLRP1, BCAP29, CDC20, MAPKAPK5-AS1, SCLY, EXO1, VPS13D, MMP27, FEN1, CD28, NPY2R, MAGOH2P, DNM1, TAS2R8, CMA1, PTPRJ, KCNJ3, PPIA, RSU1, ARHGAP11A, BMP3, SSX3, DBR1, ANKRD26,
CEP97, PYGO1, MRPL35, TNFRSF21, KIF18B, NSUN7, RPS18, CDC45, USP24, DCHS2, MRPS22, EXOC6B, DCAF17, ZNF345, IFT56, MANEA, MOCS2, TAS2R7, OCM2, PPP2R5D, CATR1, CD226, GLOD4, RPL27, SPATA1,
KRTAP4-7, PKD2L2, NUP88, RBPMS, TMEM121, SRF, LILRA1, AKAP5, SLC66A3, RHEB, TMCO1, KIF15, ELOVL6, CDC14A, FER1L4, SMC4, PBOV1, BLTP3B, ABCD2, TK1, TAAR2, HSDL2, KCNA3, DR1, AGFG1,
PRPF18, PYGL, MAPK1IP1L, PAK2, WDHD1, H4C6, SQSTM1, RAB7A, PRO2964, GIT2, TFAP4, PGM1, NRAS, ZNF280B, KAZN, ZKSCAN8, CDC6, SLC33A1, CDC5L, NXPH4, GINS3, RASGRF1, INCENP, MC5R, KCNC4,
CHAF1B, EFNA5, BUB1, TTC21B, TEX15, BLVRA, S100A4, HIPK3, PGGT1B, SLC6A5, PHTF1, TMPO, TAAR3P, GPATCH4, TOP3A, FBXO22, CLEC4E, SSX7, ASTE1, ELAC1, GP5, MYO3A, STRN, SMR3A, RNF31,
NUP153, GTF2A2, PSME1, LINC00312, ZNF207, PAQR5, ADAM20, ULBP1, PLCE1, PCNA, RIMS1, GPD2, TRIM17, METTL16, SHMT1, NUP155, SLC22A17, PLK3, SLC25A40, SNIP1, MOGAT2, SLC39A9, RPL7A, CENPQ, CDC27,
ABI2, C9ORF38, PCDHB1, PHLPP2, ADGB, PNLIP, EXOG, BAGE, SP100, MIA2, SPATA6, LCOR, KLC2, CCDC87, ADCY10, CEP152, DUS2, SPRY4, OAZ3, EWSR1, MED31, ZNF208, GPR19, CYREN, HBEGF,
RPE, ITGAE, RBL1, MRPL44, TBX6, MPC2, LPO, ZCCHC4, ZNF484, SLC5A4, TRD, ASB7, ELK4, DSCC1, OGG1, N4BP2L2-IT2, BRCA2, UBQLN2, ABCC9, ACADS, MTF1, RPS6, CLEC1A, PCIF1, RANBP1,
POLR3F, PCNX1, FAM182B, MCM3, FLT3LG, MRPS16, PDE3B, GRM7, KRTAP2-4, FASLG, NACA2, GRIK2, KSR1, GNAT3, OSGIN2, EFCAB14, NUP85, PHTF2, RCAN3, RPL32, MUC7, TFIP11, VPS45, SH2D3C, KCNJ8,
ADAMTS8, MKLN1, DMC1, DNAJC22, CASP5, NEDD8, SSX1, TSR2, SLC18A1, YTHDC2, GABARAPL3, TRPM2, HCFC2, ARF6, RPS29, ZNF280A, LINC00328, S100A13, H2AC15, KIF2A, SMC2, SENP2, GRM6, PCYT1A, GPRIN2,
CYLC1, MKRN7P, DGCR11, HERC3, ANKRD1, HSF2, ARK2N, BNIP1, GPR45, FABP7, RBPJL, LOC100128640, HIRIP3, H3C6, IQCH, DONSON, NAGLU, PTPN12, NEIL3, CENPO, ALOX5, ARMC8, SLC11A1, EML3, SLC35A1,
NUP205, TIGD6, LRRC37BP1, COL19A1, SYPL1, HMGXB4, TYMS, MED8, CZIB, RRH, BRCA1, GHRHR, RAD51B, PLK4, SP140, IFT70A, MBOAT7, SLC25A16, GMPS, PGRMC1, DCLRE1B, ADGRE3, RAD51, MCM10, SLC30A5
